# PTGIS

Organism: Homo sapiens
Source: Harmonizome dataset LINCS L1000 CMAP CRISPR Knockout Consensus Signatures
Set type: gene perturbation
Association: gene-gene associations by differential expression of gene A following perturbation of gene B
Measurement: gene expression by L1000 assay

prostaglandin I2 (prostacyclin) synthase. This gene encodes a member of the cytochrome P450 superfamily of enzymes. The cytochrome P450 proteins are monooxygenases which catalyze many reactions involved in drug metabolism and synthesis of cholesterol, steroids and other lipids. However, this protein is considered a member of the cytochrome P450 superfamily on the basis of sequence similarity rather than functional similarity. This endoplasmic reticulum membrane protein catalyzes the conversion of prostglandin H2 to prostacyclin (prostaglandin I2), a potent vasodilator and inhibitor of platelet aggregation. An imbalance of prostacyclin and its physiological antagonist thromboxane A2 contribute to the development of myocardial infarction, stroke, and atherosclerosis. [provided by RefSeq, Jul 2008] (NCBI Entrez Gene Database, 5740)

Increased expression (249):
ISG15, HPGD, LGALS13, MAGEA3, MT1E, TXNDC9, IFI44, TSPYL5, GNG11, MX1, IFIT1, CYP4B1, LY96, MT1M, RNASE1, BST2, CLPX, LSM5, CXCL14, IRF9, ZIC1, IFI6, CCP110, KCNS3, ESR1,
NUPR1, IFI44L, C4BPA, ADAMTS1, TDO2, STC1, RAPGEF5, BCHE, RNPS1, HSD17B6, CYP2B6, CD40, IL13RA2, CD302, S100A2, PTGER4, SEMA4C, PEG10, MT1F, CCL20, IFI27, DPYD, JCHAIN, ICAM2, PRAME,
OAS2, EVI2A, MGAT2, BEX3, ARNT2, LAMP3, LAMP2, EMP2, GPNMB, CHN2, SOCS3, AGRN, RTN2, THBD, DDX60, SPON2, SERPINI1, TFPI2, ETS2, CLDN5, RPS4Y1, ID1, HERC5, SELENBP1, ARL6IP1,
USP18, MT1G, IRF7, EIF1AY, IGFBP1, IRS1, CD320, HMGN3, CAMKK2, CLGN, NDFIP1, ZFPM2, MTRR, HAMP, MX2, CCL19, COL11A1, LAPTM4B, GPR37, MAL, NIT1, APOC1, EXT1, ACVR2A, TIPRL,
IGFBP2, TCEAL9, AHR, CEP15, MMP13, CFB, SPART, CASP1, GIMAP6, NNMT, DEPP1, HERC6, UCP2, RGS16, PCP4, CBX3, SCUBE2, C4BPB, PLA2G4A, PID1, TBC1D9, PPP1R3C, DCN, FMO5, AKR7A2,
TAX1BP3, MTMR6, ADGRF5, CPB2, SCG5, DEFA5, BTG2, ASPN, PNOC, CXCL9, NKX2-1, FGFR2, SNAP23, CLEC2B, STAT1, BCAT2, PLS3, CCR2, RSAD2, SGK1, BMI1, WTAP, RBX1, FAM117A, ATP2B1,
TPST2, MS4A6A, GGA1, SLC22A1, RAPGEF2, DYNLL1, HABP2, SMARCA1, KDM5D, TSPAN4, CSRP1, WASL, CASP10, MT1HL1, SLC39A8, PLA1A, DUOX2, YARS1, IFI35, IFIT2, C1orf115, SRGN, HDAC9, COMMD8, ENO3,
PFDN4, PDLIM4, ADGRL4, ARMCX1, GIMAP4, MYO1B, NAT1, E2F3, GREM1, STMN2, RIPOR2, USP32P2, ATF3, SERPIND1, IL27RA, NOTCH2NLA, NMU, BCL7B, MMP11, CBS, ADIRF, GNMT, USP13, SAMSN1, DGS2,
BID, TES, FOLR1, CPVL, B4GALT3, BASP1, COMT, TOGARAM1, MAGEA12, USP48, GIMAP5, OASL, CHRNA1, RTF1, PDE2A, CD3D, LCMT2, CNPY3, SLC20A1, CTH, APOB, SUMO3, ZNF410, MFAP2, CD55,
NAXD, YME1L1, IFT122, RAP1GDS1, COL9A2, ADSL, S100A4, GUCY1A1, RAB6A, TEX30, IFI16, DNASE1L3, PLVAP, DCLK1, NETO2, AMBP, HPN, TCF12, MCUB, COXFA4, LGALS1, APOC2, DDX3Y, TSPYL4

Decreased expression (250):
PCNA, S100P, SOX9, LTF, FERMT1, NOP56, TMEM230, TCN1, PRNP, AGR2, PTCH1, CDS2, SNRPB, PHLDA1, RARRES1, IDH3B, ITGA6, BHLHE41, CA2, PYGB, SMC1A, KRT23, SLPI, SNX5, AK4,
FN1, MUC5B, TYMS, S100A9, KLK6, MPO, NFATC3, PLBD1, MS4A3, SCD5, INAVA, EIF2S3, RRBP1, SERPINB5, ADM, AOC1, CLEC11A, SPARC, TMX4, EPCAM, MUC5AC, TESC, ITGB4, PEBP1, CEACAM6,
DDRGK1, SCNN1A, PTHLH, CNDP2, SORBS1, ANXA3, BMP2, DSTN, SNRPB2, GMDS, RNASE3, G0S2, CSTA, PTPRA, DHFR, CTSV, ALDH5A1, KLF5, TSPAN1, ESF1, SIRPA, GUCY2C, VDAC1, C5AR1, PANK2,
ACTN1, CLC, DKK3, SULT1C2, SPINT2, PFKFB3, GALNT12, ELANE, CSNK2A1, NPIPB3, CEACAM1, FA2H, MKKS, ANKRD11, S100A12, NLRP2, SERPINA1, DNAJB6, CLDN10, ACTA2, ZMAT3, GRB7, MN1, OPHN1, COCH,
NHERF1, MSMB, BPI, TEX10, NTS, TRIM29, AKAP12, RAB4A, CCND2, IL17RB, IFRD2, DSP, RAB40B, BAALC, ATRN, POLR2D, LRP4, VPS16, CEACAM8, SIRT3, GALNT3, ELP1, TFF1, FOXC1, DEFA4,
SET, PLCB1, KRT18, NSFL1C, CST7, DAPK1, PLCB4, SFRP1, TSPAN8, PITX1, KRT7, RBM47, CD9, MXRA7, CYB5R2, BOP1, SEPTIN8, ASAP1, ACACA, ALDH1A3, HEPH, ZMYND8, ABCG1, USH1C, KLK5,
RASSF2, GJB3, ADIPOQ, PIP, CENPE, CDH17, HILPDA, CYB561, ABCG2, SCD, CXCL5, FLNA, OAT, GLG1, PKP2, PHB1, PLIN1, CAMK2N1, CELSR1, CYTL1, CXCL3, FHL1, PRKDC, TMBIM6, EPS8L2,
SLC12A2, SLC16A1, NUTF2, LSM7, GABRE, SPRR1B, SCPEP1, KCNN4, PERP, TIMP4, GABRP, NEBL, XIC, PDE4B, FGF13, TNFAIP2, GAL, GALNT14, TCTN2, CRNKL1, PMP2, KRT17, HBD, LIG1, KLK7,
ITGAM, PI3, DHRS11, RAB11FIP1, AKR1C2, QPCT, STEAP1, SLC23A2, GM2A, GPI, MKNK2, RBBP7, IRS2, IARS1, GANAB, S100A8, PCSK5, CALML5, CEACAM5, LIMA1, ADISSP, HNRNPL, GPC3, AUTS2, CAMP,
CRCT1, CRISP3, MARCKS, CSTB, NXT1, FABP4, TIMM9, RASA4, NCK1, DLD, UPK1B, CLIC3, LYPD1, LGALSL, TLE4, ARID5B, PCK1, AZU1, CASP2, OXTR, PCLAF, ANXA2P2, HACD3, KNTC1, PSCA

Link: https://ncbi.nlm.nih.gov/gene/5740
